Organism: Homo sapiens
Source: Enrichr library LINCS L1000 Chem Pert
Set type: genes differentially expressed after treatment with a drug or compound
Resource: https://clue.io/

Up-regulated or higher (123):
- ABR (ABR activator of RhoGEF and GTPase)
- ACOX1 (acyl-CoA oxidase 1)
- ACTB (actin beta)
- ADH5 (alcohol dehydrogenase 5 (class III), chi polypeptide)
- AFF1 (ALF transcription elongation factor 1)
- AIRIM (AFG2 interacting ribosome maturation factor)
- AKR1C2 (aldo-keto reductase family 1 member C2)
- ALDH1L1 (aldehyde dehydrogenase 1 family member L1)
- ALDH4A1 (aldehyde dehydrogenase 4 family member A1)
- AMACR (alpha-methylacyl-CoA racemase)
- AMOT (angiomotin)
- ANGPT2 (angiopoietin 2)
- ANXA2P1 (annexin A2 pseudogene 1)
- ANXA2P2 (annexin A2 pseudogene 2)
- APMAP (adipocyte plasma membrane associated protein)
- APOE (apolipoprotein E)
- ARFGAP1 (ARF GTPase activating protein 1)
- ARHGAP28 (Rho GTPase activating protein 28)
- ASRGL1 (asparaginase and isoaspartyl peptidase 1)
- ATF2 (activating transcription factor 2)
- ATP11B (ATPase phospholipid transporting 11B (putative))
- ATP6V0A1 (ATPase H+ transporting V0 subunit a1)
- ATXN2L (ataxin 2 like)
- BAP1 (BRCA1 associated deubiquitinase 1)
- BAX (BCL2 associated X, apoptosis regulator)
- BIRC2 (baculoviral IAP repeat containing 2)
- BTD (biotinidase)
- C2CD5 (C2 calcium dependent domain containing 5)
- C5 (complement C5)
- CA12 (carbonic anhydrase 12)
- CA14 (carbonic anhydrase 14)
- CACYBP (calcyclin binding protein)
- CALY (calcyon neuron specific vesicular protein)
- CAMK2B (calcium/calmodulin dependent protein kinase II beta)
- CAPN10 (calpain 10)
- CAPRIN1 (cell cycle associated protein 1)
- CAV2 (caveolin 2)
- CBLL1 (Cbl proto-oncogene like 1)
- CCDC6 (coiled-coil domain containing 6)
- CCL18 (C-C motif chemokine ligand 18)
- CCL25 (C-C motif chemokine ligand 25)
- CCND2 (cyclin D2)
- CD33 (CD33 molecule)
- CDH3 (cadherin 3)
- CDHR1 (cadherin related family member 1)
- CDK13 (cyclin dependent kinase 13)
- CDK2 (cyclin dependent kinase 2)
- CEP76 (centrosomal protein 76)
- CHRDL1 (chordin like 1)
- CHRNA3 (cholinergic receptor nicotinic alpha 3 subunit)
- CLCN7 (Cl-/H+ antiporter 7)
- CLEC4A (C-type lectin domain family 4 member A)
- CLPX (caseinolytic mitochondrial matrix peptidase chaperone subunit X)
- CORT (cortistatin)
- CPD (carboxypeptidase D)
- CPS1 (carbamoyl-phosphate synthase 1)
- CRISP1 (cysteine rich secretory protein 1)
- CSF3R (colony stimulating factor 3 receptor)
- CTTN (cortactin)
- CXCL10 (C-X-C motif chemokine ligand 10)
- CXCL11 (C-X-C motif chemokine ligand 11)
- DCHS2 (dachsous cadherin-related 2)
- DHRS12 (dehydrogenase/reductase 12)
- DNASE1L2 (deoxyribonuclease 1 like 2)
- DNM1L (dynamin 1L)
- DNMT3L (DNA methyltransferase 3 like)
- DOK4 (docking protein 4)
- DPT (dermatopontin)
- DPYD (dihydropyrimidine dehydrogenase)
- DSG2 (desmoglein 2)
- EDA (ectodysplasin A)
- EI24 (EI24 autophagy associated transmembrane protein)
- ERG (ETS transcription factor ERG)
- ERG28 (ergosterol biosynthesis 28 homolog)
- ERLIN1 (ER lipid raft associated 1)
- FAM182B (family with sequence similarity 182 member B)
- FBN2 (fibrillin 2)
- FBXL12 (F-box and leucine rich repeat protein 12)
- FBXL6 (F-box and leucine rich repeat protein 6)
- FGF8 (fibroblast growth factor 8)
- FGFR2 (fibroblast growth factor receptor 2)
- GNAI3 (G protein subunit alpha i3)
- GOLGA2 (golgin A2)
- GTF2H3 (general transcription factor IIH subunit 3)
- GTPBP8 (GTP binding protein 8)
- HHEX (hematopoietically expressed homeobox)
- HIGD1B (HIG1 hypoxia inducible domain family member 1B)
- HK1 (hexokinase 1)
- HNRNPDL (heterogeneous nuclear ribonucleoprotein D like)
- HTR1A (5-hydroxytryptamine receptor 1A)
- HTR5A (5-hydroxytryptamine receptor 5A)
- IPPK (inositol-pentakisphosphate 2-kinase)
- ITGA4 (integrin subunit alpha 4)
- JAG2 (jagged canonical Notch ligand 2)
- KAT8 (lysine acetyltransferase 8)
- KLHL27 (kelch like family member 27)
- LRPAP1 (LDL receptor related protein associated protein 1)
- NFATC3 (nuclear factor of activated T cells 3)
- NOSIP (nitric oxide synthase interacting protein)
- NOTCH1 (notch receptor 1)
- ODAD2 (outer dynein arm docking complex subunit 2)
- PLA2G2E (phospholipase A2 group IIE)
- PLPBP (pyridoxal phosphate binding protein)
- PPM1H (protein phosphatase, Mg2+/Mn2+ dependent 1H)
- PPP2R5D (protein phosphatase 2 regulatory subunit B'delta)
- PREP (prolyl endopeptidase)
- PSMC6 (proteasome 26S subunit, ATPase 6)
- PSMD9 (proteasome 26S subunit, non-ATPase 9)
- RAC2 (Rac family small GTPase 2)
- RBM6 (RNA binding motif protein 6)
- RELB (RELB proto-oncogene, NF-kB subunit)
- SMC1A (structural maintenance of chromosomes 1A)
- SORBS3 (sorbin and SH3 domain containing 3)
- SPAG4 (sperm associated antigen 4)
- STK10 (serine/threonine kinase 10)
- STX1A (syntaxin 1A)
- SYK (spleen associated tyrosine kinase)
- TANC2 (tetratricopeptide repeat, ankyrin repeat and coiled-coil containing 2)
- TAX1BP1 (Tax1 binding protein 1)
- TMEM50A (transmembrane protein 50A)
- TRIM13 (tripartite motif containing 13)
- TWF2 (twinfilin actin binding protein 2)
- VAPB (VAMP associated protein B and C)

Down-regulated or lower (87):
ATP2C1, SPX, EFCAB11, CNTRL, TMEM161A, NRCAM, TNIP1, DPP6, ABCF1, DUS4L, B3GNT3, ESR1, CD8A, PTK2, TIMM9, NPM1, FAT1, AGFG1, FER1L4, NUDT21, EXTL3, GOSR2, SLF2, GABRE, BMAL1,
FOXO1, DNAL4, NIPSNAP2, ATP2A3, CYB561D2, SHLD2, CEP135, H6PD, MRPL19, COBLL1, DIP2C, LDAH, CSRP2, PRKACA, FOLR1, CABIN1, CSRNP2, EED, GAR1, MBD3, CADM1, SMNDC1, BPESC1, NRAS, CFLAR,
GRAMD4, ANO10, RXYLT1, LDLRAD4, APBA2, FUBP3, TRMT13, ARHGAP15, PTPRK, NR2E3, CD86, ITPR3, BLTP2, AIP, PCLAF, ABHD2, DUSP6, ITGA5, ADD1, GUCA1A, FBXL18, PAPPA2, CYP1A1, FUT3, COL5A3,
CDK7, FKBP4, HSF1, DPY19L2P2, CTSD, ATP8B2, DTNA, API5, ATXN7L1, EIF2B2, KCNK5, GART

Gene set: CPC006 THP1 6H-perhexiline maleate-10.0
